CPC008 A375 6H-ncgc00167098-01-10.0
Homo sapiens, Enrichr library LINCS L1000 Chem Pert

Set type: genes differentially expressed after treatment with a drug or compound
Resource: https://clue.io/

Up-regulated or higher (14):
ACTL8, APBA1, APPBP2, ATP2C1, CACNG4, CACNG5, DDX28, FGA, GLP2R, GRN, HEMK1, HOMER2, IL16, TCERG1

Down-regulated or lower (13):
BNC2 COL8A1 FMO2 ASAH1 DPT ILK FBLN1 GNG11 ENSA DHRS2 PRB1 ETF1 HDAC6
